naproxen-6096
Homo sapiens, Harmonizome dataset CMAP Signatures of Differentially Expressed Genes for Small Molecules

Set type: small molecule perturbation
Association: gene-small molecule associations by differential expression of gene following small molecule perturbation
Measurement: gene expression by microarray

Increased expression (96):
ZZEF1, KCNK10, SPTBN5, CXCL8, ARHGEF10, EPN1, PTTG2, KLHL11, CMAHP, FOXF1, GLP1R, IFT54, HIVEP3, RPL35A, KLHL35, MUC6, CEP112, MFSD6, C4BPA, LAMP1, TM4SF5, CA5B, ZNF484, ZNF646, LAG3,
LEF1, FSHB, LLPH, ADCY7, LLGL1, PPP3R1, RHBG, FBXO24, TRPM3, NCOR2, GBP2, TAGLN3, PTPRJ, AFDN, NR6A1, LRRC23, CD6, RPH3A, RPS4Y1, CYP2C9, CYP3A5, ANXA2P3, PDPN, RAB3B, SPTB,
CXCR4, TSPAN2, CDHR2, SRF, TP63, ACAA2, EDN1, ASB1, SLC5A2, MED25, DEPP1, NSUN6, ZNF639, SPTAN1, SLC30A3, VIPR1, OBSCN, KRT75, AMPD1, OAS1, MYF5, SH3BP2, NKX6-1, IL11, OAS2,
ADAMTS13, LIF, FUT3, IL2RB, UBA6, MUC5AC, COMP, HR, NRG1, COQ8B, WFDC8, AKAP1, FBXO4, LY9, SLC17A7, CD4, NPC1, RGS12, ADH7, ADRA1D, SHMT1

Decreased expression (98):
- ACADS (acyl-CoA dehydrogenase short chain)
- AMT (aminomethyltransferase)
- ARHGEF17 (Rho guanine nucleotide exchange factor 17)
- BAHCC1 (BAH domain and coiled-coil containing 1)
- BHLHE41 (basic helix-loop-helix family member e41)
- C3orf18 (chromosome 3 open reading frame 18)
- CA5BP1 (carbonic anhydrase 5B pseudogene 1)
- CAPRIN2 (caprin family member 2)
- CDKN2D (cyclin dependent kinase inhibitor 2D)
- CEACAM4 (CEA cell adhesion molecule 4)
- CFAP69 (cilia and flagella associated protein 69)
- CHRNA6 (cholinergic receptor nicotinic alpha 6 subunit)
- CORO7 (coronin 7)
- CRMP1 (collapsin response mediator protein 1)
- CRYGC (crystallin gamma C)
- CUL9 (cullin 9)
- DBF4B (DBF4B-CDC7 kinase regulatory subunit)
- DEF6 (DEF6 guanine nucleotide exchange factor)
- DGAT1 (diacylglycerol O-acyltransferase 1)
- DNMT3A (DNA methyltransferase 3 alpha)
- DRD1 (dopamine receptor D1)
- DUSP9 (dual specificity phosphatase 9)
- DYRK3 (dual specificity tyrosine phosphorylation regulated kinase 3)
- ENTREP1 (endosomal transmembrane epsin interactor 1)
- FGD1 (FYVE, RhoGEF and PH domain containing 1)
- FGGY (FGGY carbohydrate kinase domain containing)
- FLJ11710
- GAMT (guanidinoacetate N-methyltransferase)
- GPATCH2L (G-patch domain containing 2 like)
- GRB7 (growth factor receptor bound protein 7)
- H2BC11 (H2B clustered histone 11)
- HAO2 (hydroxyacid oxidase 2)
- HDAC11 (histone deacetylase 11)
- HERC5 (HECT and RLD domain containing E3 ubiquitin protein ligase 5)
- HOXB2 (homeobox B2)
- HOXC8 (homeobox C8)
- HSD17B1 (hydroxysteroid 17-beta dehydrogenase 1)
- INO80D (INO80 complex subunit D)
- INPP5J (inositol polyphosphate-5-phosphatase J)
- ITGA3 (integrin subunit alpha 3)
- ITIH2 (inter-alpha-trypsin inhibitor heavy chain 2)
- KANSL1L (KAT8 regulatory NSL complex subunit 1 like)
- KBTBD11 (kelch repeat and BTB domain containing 11)
- KDM8 (lysine demethylase 8 (putative))
- KLHL28 (kelch like family member 28)
- KREMEN2 (kringle containing transmembrane protein 2)
- LAX1 (lymphocyte transmembrane adaptor 1)
- LENEP (lens epithelial protein)
- LOC729164
- MAB21L4 (mab-21 like 4)
- MAGI1 (membrane associated guanylate kinase, WW and PDZ domain containing 1)
- MC1R (melanocortin 1 receptor)
- MYLK (myosin light chain kinase)
- NDOR1 (NADPH dependent diflavin oxidoreductase 1)
- NECAB2 (N-terminal EF-hand calcium binding protein 2)
- NKX3-2 (NK3 homeobox 2)
- NPTX1 (neuronal pentraxin 1)
- NR1H2 (nuclear receptor subfamily 1 group H member 2)
- NT5E (5'-nucleotidase ecto)
- OSMR (oncostatin M receptor)
- PCDH12 (protocadherin 12)
- PCSK7 (proprotein convertase subtilisin/kexin type 7)
- PDE12 (phosphodiesterase 12)
- PDGFD (platelet derived growth factor D)
- PDK4 (pyruvate dehydrogenase kinase 4)
- PIGN (phosphatidylinositol glycan anchor biosynthesis class N)
- PLEKHA2 (pleckstrin homology domain containing A2)
- PLEKHA6 (pleckstrin homology domain containing A6)
- PMCHL1 (pro-melanin concentrating hormone like 1 (pseudogene))
- PORCN (porcupine O-acyltransferase)
- PRRG4 (proline rich and Gla domain 4)
- RAB40AL (RAB40A like)
- RAB40C (RAB40C, member RAS oncogene family)
- RAPSN (receptor associated protein of the synapse)
- RFXAP (regulatory factor X associated protein)
- ROBO3 (roundabout guidance receptor 3)
- RPL10L (ribosomal protein L10 like)
- SCGB2A2 (secretoglobin family 2A member 2)
- SLC67A1-AS (SLC67A1 antisense RNA)
- SLC9A1 (solute carrier family 9 member A1)
- SLPI (secretory leukocyte peptidase inhibitor)
- SMPDL3B (sphingomyelin phosphodiesterase acid like 3B)
- STAB2 (stabilin 2)
- STEAP1 (STEAP family member 1)
- TIGD6 (tigger transposable element derived 6)
- TMEM158 (transmembrane protein 158)
- TMEM242 (transmembrane protein 242)
- TNFSF9 (TNF superfamily member 9)
- TRIM36 (tripartite motif containing 36)
- TUT1 (terminal uridylyl transferase 1, U6 snRNA-specific)
- UPP1 (uridine phosphorylase 1)
- XDH (xanthine dehydrogenase)
- ZNF10 (zinc finger protein 10)
- ZNF205 (zinc finger protein 205)
- ZNF219 (zinc finger protein 219)
- ZNF329 (zinc finger protein 329)
- ZNF350 (zinc finger protein 350)
- ZNF532 (zinc finger protein 532)
